Organism: Homo sapiens
Source: Harmonizome dataset PerturbAtlas Signatures of Differentially Expressed Genes for Gene Perturbations
Set type: gene perturbation
Association: gene-gene perturbation associations by differential expression of gene A following perturbation of gene B
Measurement: gene expression by RNA-seq

Increased expression (100):
- TMEM120B (transmembrane protein 120B)
- MMACHC (metabolism of cobalamin associated C)
- SLC19A1 (solute carrier family 19 member 1)
- ATP6V1C2 (ATPase H+ transporting V1 subunit C2)
- MXD3 (MAX dimerization protein 3)
- HSPB1 (heat shock protein family B (small) member 1)
- KRT18 (keratin 18)
- KRT19 (keratin 19)
- JMJD8 (jumonji domain containing 8)
- KRT8 (keratin 8)
- FOXH1 (forkhead box H1)
- CCDC159 (coiled-coil domain containing 159)
- SNX22 (sorting nexin 22)
- IFT20 (intraflagellar transport 20)
- PRICKLE3 (prickle planar cell polarity protein 3)
- FBXL6 (F-box and leucine rich repeat protein 6)
- PKMYT1 (protein kinase, membrane associated tyrosine/threonine 1)
- L1CAM (L1 cell adhesion molecule)
- CBARP (CACN subunit beta associated regulatory protein)
- CACNA1A (calcium voltage-gated channel subunit alpha1 A)
- UQCC6 (ubiquinol-cytochrome c reductase complex assembly factor 6)
- DNASE1 (deoxyribonuclease 1)
- PMEL (premelanosome protein)
- ZFP36L2 (ZFP36 like 2 zinc finger CCCH-type)
- LYRM2 (LYR motif containing 2)
- ODAD3 (outer dynein arm docking complex subunit 3)
- GNA12 (G protein subunit alpha 12)
- APP (amyloid beta precursor protein)
- MROH8 (maestro heat like repeat family member 8)
- TNFRSF25 (TNF receptor superfamily member 25)
- LMNTD2 (lamin tail domain containing 2)
- MXRA8 (matrix remodeling associated 8)
- GPS2 (G protein pathway suppressor 2)
- INTS11 (integrator complex subunit 11)
- HDDC2 (HD domain containing 2)
- ENTPD1 (ectonucleoside triphosphate diphosphohydrolase 1)
- LDLRAD2 (low density lipoprotein receptor class A domain containing 2)
- TMEM190 (transmembrane protein 190)
- SMPD4 (sphingomyelin phosphodiesterase 4)
- LRPAP1 (LDL receptor related protein associated protein 1)
- HSP90AA1 (heat shock protein 90 alpha family class A member 1)
- EZR (ezrin)
- HOOK2 (hook microtubule tethering protein 2)
- PSORS1C1 (psoriasis susceptibility 1 candidate 1)
- TMEM198 (transmembrane protein 198)
- FKRP (fukutin related protein)
- ERCC1 (ERCC excision repair 1, endonuclease non-catalytic subunit)
- CLU (clusterin)
- SLC2A1 (solute carrier family 2 member 1)
- TMEM186 (transmembrane protein 186)
- ACOT2 (acyl-CoA thioesterase 2)
- JSRP1 (junctional sarcoplasmic reticulum protein 1)
- MYL5 (myosin light chain 5)
- C12orf60 (chromosome 12 open reading frame 60)
- NHERF1 (NHERF family PDZ scaffold protein 1)
- SCD (stearoyl-CoA desaturase)
- FADS1 (fatty acid desaturase 1)
- SPSB3 (splA/ryanodine receptor domain and SOCS box containing 3)
- SMARCB1 (SWI/SNF related BAF chromatin remodeling complex subunit B1)
- GARIN5A (golgi associated RAB2 interactor 5A)
- IPPK (inositol-pentakisphosphate 2-kinase)
- LY6E (lymphocyte antigen 6 family member E)
- GAPDH (glyceraldehyde-3-phosphate dehydrogenase)
- YRDC (yrdC N6-threonylcarbamoyltransferase domain containing)
- UQCC2 (ubiquinol-cytochrome c reductase complex assembly factor 2)
- FASN (fatty acid synthase)
- C22orf23 (chromosome 22 open reading frame 23)
- ENO3 (enolase 3)
- PPP2R5D (protein phosphatase 2 regulatory subunit B'delta)
- EPHA1 (EPH receptor A1)
- PGF (placental growth factor)
- IKBKG (inhibitor of nuclear factor kappa B kinase regulatory subunit gamma)
- CEMP1 (cementum protein 1)
- ACTG1 (actin gamma 1)
- MRNIP (MRN complex interacting protein)
- PTPRH (protein tyrosine phosphatase receptor type H)
- LAMA5 (laminin subunit alpha 5)
- ALDH3B2 (aldehyde dehydrogenase 3 family member B2)
- PUSL1 (pseudouridine synthase like 1)
- POLR2L (RNA polymerase II, I and III subunit L)
- EVL (Enah/Vasp-like)
- C9orf43 (chromosome 9 open reading frame 43)
- CA12 (carbonic anhydrase 12)
- MMEL1 (membrane metalloendopeptidase like 1)
- PDAP1 (PDGFA associated protein 1)
- MAX (MYC associated transcriptional regulator X)
- ACAP3 (ArfGAP with coiled-coil, ankyrin repeat and PH domains 3)
- THAP3 (THAP domain containing 3)
- MBOAT7 (membrane bound acylglycerophosphatidylinositol O-acyltransferase MBOAT7)
- TCP1 (t-complex 1)
- RAD9A (RAD9 checkpoint clamp component A)
- IL17D (interleukin 17D)
- BCAS4 (breast carcinoma amplified sequence 4)
- IL17RC (interleukin 17 receptor C)
- SLC5A6 (solute carrier family 5 member 6)
- KRT17 (keratin 17)
- ENO1 (enolase 1)
- IGSF22 (immunoglobulin superfamily member 22)
- GTPBP6 (GTP binding protein 6)
- HSPB8 (heat shock protein family B (small) member 8)

Decreased expression (100):
NPC2 COA3 FOXA1 HEATR1 PPFIBP2 MFSD12 SHLD2 SOCS2 CCDC152 PSMG4 IL7 COL2A1 HSPA12A ITGB1BP1 ABI2 SLC24A5 LMTK1 MLPH DNAH11 CYB5R2 CYBRD1 PPIL2 PPT1 SLC12A2 HID1
SPAG1 TRPS1 NAMPT SHANK2 IL1R1 HIPK2 VIL1 PRSS23 TPSG1 BASP1 FSIP1 SLC14A1 DDX11 FOXP4 MYOM3 CDH13 ERBB3 ESR1 FZD4 IL18BP ZBTB38 HMG20B WNK4 CCDC107 LTO1
SEC16A SPDEF NKX2-3 CISD3 RUFY2 LOC122455342 MYH11 CORO1B HECTD2 EFHD1 SHISA2 SEMA3C KIF12 CTTNBP2 SLIT1 SNF8 SOX4 EXOSC9 AGK MRPS25 SIPA1L2 CFTR PTPRN2 RNPEP CLN5
TUBGCP4 BRAT1 FOXP1 ZNF518A CTDSP1 STK32B MARCKS ST3GAL1 CTDSP2 ITFG2 MT2A ZNF135 JTB LCTL ARFGEF3 MAPK10 IER3 PACSIN2 MKI67 SIPA1L3 SPMIP5 CDK6 ENC1 ITGA10 NT5C2

Gene list: Perturb_12904_KD_FOXA1_SRP313175
KD perturbation targeting FOXA1 in MM134 cell line (Study accession: SRP313175) (PerturbAtlas)
